CPC006 A549 6H-15-deoxy-?12,14-prostaglandin j2-10.0
Homo sapiens, Enrichr library LINCS L1000 Chem Pert

Set type: genes differentially expressed after treatment with a drug or compound
Resource: https://clue.io/

Up-regulated or higher (79):
- DDB2 (damage specific DNA binding protein 2)
- MVB12B (multivesicular body subunit 12B)
- GRID2 (glutamate ionotropic receptor delta type subunit 2)
- MAIP1 (matrix AAA peptidase interacting protein 1)
- NPEPL1 (aminopeptidase like 1)
- CYP2W1 (cytochrome P450 family 2 subfamily W member 1)
- IGHM (immunoglobulin heavy constant mu)
- NREP (neuronal regeneration related protein)
- PRDM16 (PR/SET domain 16)
- CASP1 (caspase 1)
- TRIM13 (tripartite motif containing 13)
- HSP90B1 (heat shock protein 90 beta family member 1)
- MELK (maternal embryonic leucine zipper kinase)
- LSM14A (LSM14A mRNA processing body assembly factor)
- KCNH6 (potassium voltage-gated channel subfamily H member 6)
- KLHL21 (kelch like family member 21)
- CYP2J2 (cytochrome P450 family 2 subfamily J member 2)
- ADH5 (alcohol dehydrogenase 5 (class III), chi polypeptide)
- C11orf71 (chromosome 11 open reading frame 71)
- SOS2 (SOS Ras/Rho guanine nucleotide exchange factor 2)
- RITA1 (RBPJ interacting and tubulin associated 1)
- DBH (dopamine beta-hydroxylase)
- EZH1 (enhancer of zeste 1 polycomb repressive complex 2 subunit)
- ASRGL1 (asparaginase and isoaspartyl peptidase 1)
- BTNL2 (butyrophilin like 2)
- PHGDH (phosphoglycerate dehydrogenase)
- EPOR (erythropoietin receptor)
- AURKA (aurora kinase A)
- CBLL1 (Cbl proto-oncogene like 1)
- ADCY2 (adenylate cyclase 2)
- REX1BD (required for excision 1-B domain containing)
- FBXO24 (F-box protein 24)
- CHRNA9 (cholinergic receptor nicotinic alpha 9 subunit)
- WSB2 (WD repeat and SOCS box containing 2)
- MAGOHB (mago homolog B, exon junction complex subunit)
- TEDC2 (tubulin epsilon and delta complex 2)
- ZNF586 (zinc finger protein 586)
- SOX11 (SRY-box transcription factor 11)
- PKLR (pyruvate kinase L/R)
- KIF18B (kinesin family member 18B)
- BRD3OS (BRD3 opposite strand)
- C2CD5 (C2 calcium dependent domain containing 5)
- MARS1 (methionyl-tRNA synthetase 1)
- DST (dystonin)
- INF2 (inverted formin 2)
- MNAT1 (MNAT1 component of CDK activating kinase)
- PHKB (phosphorylase kinase regulatory subunit beta)
- ADAM10 (ADAM metallopeptidase domain 10)
- PTK2B (protein tyrosine kinase 2 beta)
- ASF1A (anti-silencing function 1A histone chaperone)
- TRAP1 (TNF receptor associated protein 1)
- DAPK1 (death associated protein kinase 1)
- ITGA4 (integrin subunit alpha 4)
- NPRL3 (NPR3 like, GATOR1 complex subunit)
- STXBP2 (syntaxin binding protein 2)
- CBLB (Cbl proto-oncogene B)
- ALDOB (aldolase, fructose-bisphosphate B)
- APOE (apolipoprotein E)
- AP2S1 (adaptor related protein complex 2 subunit sigma 1)
- PCDH7 (protocadherin 7)
- SNCA (synuclein alpha)
- CDHR1 (cadherin related family member 1)
- GAPDH (glyceraldehyde-3-phosphate dehydrogenase)
- CCL25 (C-C motif chemokine ligand 25)
- UBQLN2 (ubiquilin 2)
- REEP4 (receptor accessory protein 4)
- TBC1D1 (TBC1 domain family member 1)
- CCDC25 (coiled-coil domain containing 25)
- HNF4G (hepatocyte nuclear factor 4 gamma)
- JUN (Jun proto-oncogene, AP-1 transcription factor subunit)
- ERLIN1 (ER lipid raft associated 1)
- ARID5A (AT-rich interaction domain 5A)
- UBE2C (ubiquitin conjugating enzyme E2 C)
- TMEM258 (transmembrane protein 258)
- HSPH1 (heat shock protein family H (Hsp110) member 1)
- CDH3 (cadherin 3)
- WNT7A (Wnt family member 7A)
- CD40 (CD40 molecule)
- DICER1 (dicer 1, ribonuclease III)

Down-regulated or lower (42):
- TES (testin LIM domain protein)
- PLEKHH3 (pleckstrin homology, MyTH4 and FERM domain containing H3)
- DCPS (decapping enzyme, scavenger)
- B3GALT1 (beta-1,3-galactosyltransferase 1)
- XBP1 (X-box binding protein 1)
- KAT8 (lysine acetyltransferase 8)
- DSG2 (desmoglein 2)
- CASP6 (caspase 6)
- PAFAH1B3 (platelet activating factor acetylhydrolase 1b catalytic subunit 3)
- EGFR (epidermal growth factor receptor)
- PCLAF (PCNA clamp associated factor)
- MISP (mitotic spindle positioning)
- CHRNB3 (cholinergic receptor nicotinic beta 3 subunit)
- SGF29 (SAGA complex associated factor 29)
- NPRL2 (NPR2 like, GATOR1 complex subunit)
- CCDC40 (coiled-coil domain 40 molecular ruler complex subunit)
- CDKN2D (cyclin dependent kinase inhibitor 2D)
- TMEM97 (transmembrane protein 97)
- BMAL1 (basic helix-loop-helix ARNT like 1)
- GTF2E2 (general transcription factor IIE subunit 2)
- ARHGAP33 (Rho GTPase activating protein 33)
- CALHM2 (calcium homeostasis modulator family member 2)
- DRD1 (dopamine receptor D1)
- CD47 (CD47 molecule)
- ZNHIT2 (zinc finger HIT-type containing 2)
- HARS1 (histidyl-tRNA synthetase 1)
- IGF2R (insulin like growth factor 2 receptor)
- HLA-DMA (major histocompatibility complex, class II, DM alpha)
- CTRL (chymotrypsin like)
- JADE2 (jade family PHD finger 2)
- CCL5 (C-C motif chemokine ligand 5)
- EHMT1 (euchromatic histone lysine methyltransferase 1)
- CD3E (CD3 epsilon subunit of T-cell receptor complex)
- AKT1 (AKT serine/threonine kinase 1)
- ATP2B1 (ATPase plasma membrane Ca2+ transporting 1)
- CCDC33 (coiled-coil domain containing 33)
- ANAPC5 (anaphase promoting complex subunit 5)
- AKR1A1 (aldo-keto reductase family 1 member A1)
- CALM1 (calmodulin 1)
- CACNA1I (calcium voltage-gated channel subunit alpha1 I)
- CDKN1C (cyclin dependent kinase inhibitor 1C)
- SESN1 (sestrin 1)
